Organism: Homo sapiens
Source: Enrichr library Old CMAP
Set type: genes differentially expressed after treatment with a drug or compound
Resource: http://www.broadinstitute.org/cmap/

Up-regulated or higher (100):
ABCF2 ACBD4 ACOX2 ADAM12 AIM2 AKT3 AMPH ATN1 BICDL1 BIN1 BRINP2 CACNA1G CAMK1G CAMKV CAV2 CCDC198 CCRL2 CDKN1C CGA CLEC4E COL4A1 COPG2IT1 CROCC CYTH1 DCAF4
DKKL1 DLK2 DNAI4 DNASE1L3 DRD2 EDNRB EGFR EIF2S2 EIF3F ELMO1 EPHB2 EXD3 FAXDC2 GAB1 GFAP GJD2 GNG7 GRAMD1C HCN2 HLA-DOA HLA-J HNF1B HOXA10 HRH3 HTR1E
IBSP IGL INSL5 IRF1 IRF2BP1 IRF5 ITGB1BP2 ITM2C KCNA3 KCNN1 KCNS1 LILRB3 LOC100288944 LZTS3 MYCN NECTIN3 NR4A2 NRF1 PCDHB8 PDE3B PDE4DIP PML PTAFR PTBP3 PTGER3
PTGIR RB1 RETREG1 RFTN1 SCN2B SERPINB13 SLC11A1 SLC17A2 SMARCD3 SRSF7 STK24 STMN3 TBC1D8 TNFRSF9 TOP3B TP53I11 TTLL1 TUBA4B UNC5B WDTC1 WHRN YY2 ZDHHC14 ZFP64 ZSCAN18

Down-regulated or lower (100):
- ADAM23 (ADAM metallopeptidase domain 23)
- ADGRG2 (adhesion G protein-coupled receptor G2)
- AGPAT2 (1-acylglycerol-3-phosphate O-acyltransferase 2)
- AHDC1 (AT-hook DNA binding motif containing 1)
- ALPK1 (alpha kinase 1)
- ARHGDIB (Rho GDP dissociation inhibitor beta)
- ARHGDIG (Rho GDP dissociation inhibitor gamma)
- ARHGEF3 (Rho guanine nucleotide exchange factor 3)
- ARRB1 (arrestin beta 1)
- ATG16L1 (autophagy related 16 like 1)
- B9D2 (B9 domain containing 2)
- BAGE (B melanoma antigen)
- BICRA (BRD4 interacting chromatin remodeling complex associated protein)
- BMERB1 (bMERB domain containing 1)
- CASP3 (caspase 3)
- CBX8 (chromobox 8)
- CDON (cell adhesion associated, oncogene regulated)
- CHST8 (carbohydrate sulfotransferase 8)
- CIDEC (cell death inducing DFFA like effector c)
- CXXC4 (CXXC finger protein 4)
- CYP2W1 (cytochrome P450 family 2 subfamily W member 1)
- DNMT3A (DNA methyltransferase 3 alpha)
- DRD1 (dopamine receptor D1)
- DYRK3 (dual specificity tyrosine phosphorylation regulated kinase 3)
- EVPL (envoplakin)
- FBRS (fibrosin)
- FBXL6 (F-box and leucine rich repeat protein 6)
- FGL1 (fibrinogen like 1)
- GABRA2 (gamma-aminobutyric acid type A receptor subunit alpha2)
- GAMT (guanidinoacetate N-methyltransferase)
- GBP2 (guanylate binding protein 2)
- GID4 (GID complex subunit 4 homolog)
- GLS2 (glutaminase 2)
- GPATCH2L (G-patch domain containing 2 like)
- GUF1 (GTP binding elongation factor GUF1)
- H2BC17 (H2B clustered histone 17)
- HDAC11 (histone deacetylase 11)
- HOXD11 (homeobox D11)
- IFI6 (interferon alpha inducible protein 6)
- IGSF1 (immunoglobulin superfamily member 1)
- IL17RA (interleukin 17 receptor A)
- IL1RAPL2 (interleukin 1 receptor accessory protein like 2)
- IQSEC2 (IQ motif and Sec7 domain ArfGEF 2)
- ITPKB (inositol-trisphosphate 3-kinase B)
- JMJD4 (jumonji domain containing 4)
- KANSL1L (KAT8 regulatory NSL complex subunit 1 like)
- KCNF1 (potassium voltage-gated channel modifier subfamily F member 1)
- KCTD15 (potassium channel tetramerization domain containing 15)
- LOC100288387
- LOC729799
- LOC729991
- LRP3 (LDL receptor related protein 3)
- MAP1S (microtubule associated protein 1S)
- MAP3K2 (mitogen-activated protein kinase kinase kinase 2)
- METTL16 (methyltransferase 16, RNA N6-adenosine)
- MRPL52 (mitochondrial ribosomal protein L52)
- MTCL1 (microtubule crosslinking factor 1)
- MVP (major vault protein)
- NAV2 (neuron navigator 2)
- NDE1 (nudE neurodevelopment protein 1)
- NECTIN2 (nectin cell adhesion molecule 2)
- OPRPN (opiorphin prepropeptide)
- PCDHA5 (protocadherin alpha 5)
- PCDHA6 (protocadherin alpha 6)
- PDE12 (phosphodiesterase 12)
- PDE8B (phosphodiesterase 8B)
- PGBD5 (piggyBac transposable element derived 5)
- PGP (phosphoglycolate phosphatase)
- PGPEP1 (pyroglutamyl-peptidase I)
- PLA2G3 (phospholipase A2 group III)
- PLEKHO1 (pleckstrin homology domain containing O1)
- PMCH (pro-melanin concentrating hormone)
- PNPLA6 (patatin like domain 6, lysophospholipase)
- PPP4R3B (protein phosphatase 4 regulatory subunit 3B)
- PRODH (proline dehydrogenase 1)
- RAB30 (RAB30, member RAS oncogene family)
- REM1 (RRAD and GEM like GTPase 1)
- RLN1 (relaxin 1)
- RP2 (RP2 activator of ARL3 GTPase)
- RPL13P5 (ribosomal protein L13 pseudogene 5)
- RPS17P5 (ribosomal protein S17 pseudogene 5)
- SAMD9 (sterile alpha motif domain containing 9)
- SCN1B (sodium voltage-gated channel beta subunit 1)
- SETD1B (SET domain containing 1B, histone lysine methyltransferase)
- SLC12A9 (solute carrier family 12 member 9)
- SLC35F5 (solute carrier family 35 member F5)
- TAGLN (transgelin)
- TBC1D12 (TBC1 domain family member 12)
- TH (tyrosine hydroxylase)
- TIMM50 (translocase of inner mitochondrial membrane 50)
- TMA16 (translation machinery associated 16 homolog)
- TMEM183A (transmembrane protein 183A)
- TMEM209 (transmembrane protein 209)
- TOP6BL (TOP6B like initiator of meiotic double strand breaks)
- VASH2 (vasohibin 2)
- VNN2 (vanin 2)
- WDR62 (WD repeat domain 62)
- XYLT2 (xylosyltransferase 2)
- ZBTB22 (zinc finger and BTB domain containing 22)
- ZNF770 (zinc finger protein 770)

Gene list: hydrastine hydrochloride-6011
